# GSE233679 14 V 2 NICOTINAMIDE HUMAN

Organism: Homo sapiens
Source: Enrichr library RummaGEO DrugPerturbations 2025
Set type: genes differentially expressed after treatment with a drug or compound
Resource: https://rummageo.com/

Up-regulated or higher (31):
ABCG2, ACE, BPIFB1, CA4, CCDC198, CCL14, CD300LG, CDHR4, GJA4, GJA5, GPIHBP1, HDAC5, INHBB, JDP2, MCM6, MINDY4, MMP2, NOTO, NPR1, PBXIP1, PLA2G10, PLVAP, POSTN, PRSS2, PSAT1,
RGS5, SERPINE1, SLC25A41, SULT1C4, TIPE1, TNFRSF10D

Down-regulated or lower (131):
ABCB6, ADORA1, AGRN, ANGPT2, APOL1, APOL2, B2M, BATF2, BST2, BTN3A2, BTN3A3, C1R, C1S, C3, CDCP1, CFB, CH25H, CHGA, CLDN11, CMPK2, CMTR1, CSF1, CTSS, CXCL10, CXCL3,
CXCL6, DDX60, DDX60L, DTX3L, EDN1, EFEMP1, EHD4, EPSTI1, ESM1, FER1L6, FGFR2, GBP1, H1-0, HDX, HELZ2, HERC6, HLA-A, HLA-B, HLA-C, HLA-F, HTR2A, ICAM1, IFI16, IFI27, IFI44,
IFI44L, IFI6, IFIH1, IFIT1, IFIT3, IFITM1, IL1B, IRF7, IRF9, ISG15, ITM2A, JAK3, KCNJ1, KIRREL2, LAMC2, LAP3, LGALS3BP, LGALS9, LMBR1, LPXN, LY6E, MGLL, MLKL, MX1, MX2,
MYD88, NCKAP5L, NFE2L3, NLRC5, NRCAM, OAS1, OAS2, OAS3, OR2T11, PARP10, PARP12, PARP14, PARP9, PDGFB, PLAU, PLSCR1, PNPT1, PRICKLE3, PRSS8, PSMB9, RARB, RARRES1, RHBDF2, RIGI, SAMD9L,
SAMHD1, SCO2, SEC14L2, SEC14L3, SEMA4B, SHFL, SLC15A3, SMOC1, SOCS3, SOD2, SP100, SPTBN5, STAT1, STAT2, STPG3, TAPBP, TDRD7, TFPI2, THBD, TM4SF18, TNFAIP2, TRIM14, TRIM21, TRIM22, TRIM25,
TRIM69, UBA7, UBE2L6, USP18, XAF1, ZC3H12A

Study: GSE233679
